Gene set: HCV JFH-1_48Hour_20200238_GSE20948
Species: Homo sapiens
Database: Harmonizome dataset GEO Signatures of Differentially Expressed Genes for Viral Infections
Study: GSE20948
Link: http://www.ncbi.nlm.nih.gov/geo/query/acc.cgi?acc=GSE20948
Set type: virus perturbation
Association: gene-virus associations by differential expression of gene following viral infection
Measurement: gene expression by microarray

Increased expression (300):
ZNF615, MRRF, ABHD12, NUP35, TRIM3, PGM1, FOXRED2, RIT1, VPS26C, HNRNPH3, RPL10, ACSL3, SULT1C2, MRPS35, OXA1L, VLDLR, KLF6, TIMM17A, PSAT1, UTP4, FHL2, CHKA, TXNL4B, NDUFAF5, AGT,
SNHG1, DNAJA3, ELF3, GALK2, DUSP14, SLF2, RSRC2, PICALM, NCOR1, LOC153682, RAG1, CDCA7L, KRT18, GYG1, SNHG15, MOSPD2, XPO5, RBMS1, TMEM11, SLC43A1, ZYX, PPP1R15A, PRMT3, BCS1L, TRIM56,
CEBPB, OSMR, SCMH1, TIMM9, COQ5, LONP1, FSTL3, CYP1A1, CNR1, RAP2A, DTNBP1, CBX4, PLPP3, GSS, RRAGC, CCDC51, DNAJA2, SMPDL3A, OGFOD1, UBTF, SLC3A2, CCDC85C, SMG9, RBM24, FYN,
NNMT, AIMP2, RCN1, HSDL1, WASHC2A, GPKOW, ZNF326, SARNP, AKIRIN2, GABRB1, TMEM116, CCT3, EIF6, CNN1, NARS1, GLIPR2, MRPL49, UBC, PHF20L1, NUP107, REEP5, MAFF, GNAQ, RRS1, MTHFD2,
MRPL18, ZNF548, MOSPD1, NUDT9, NUP37, CNBP, PAPPA, SGCE, DVL1, IDS, GANAB, NOSTRIN, PHLDA1, MAGEH1, FAM216A, RPS3, MRPS10, DPF2, C19orf48P, RAB27A, ALG8, MRPL10, SLC20A2, AARS1, CASZ1,
SRPRB, SNAPC3, ZNF419, NSUN5, YRDC, EIF4EBP1, POLR3C, MIS12, SERTAD2, VDAC2, MED10, PSMD14, BLVRA, RPL28, MANBAL, ATRNL1, BRF2, TTC4, KRT10-AS1, MRPL46, SWAP70, DKC1, FGL1, IRS2, AAMP,
GADD45A, HIVEP2, NOP56, SAT2, PTP4A3, ZFP90, RNF41, EIF2S1, DHX33, GULP1, EMP3, CREB3, LGALSL, CBS, SEC11A, SERPINF1, OSBPL1A, PREP, ZNF689, DCP1A, TRMT1, DDX31, KLF4, MOB4, TIGD7,
KLHL9, NEB, MIF4GD, M6PR, ISCA2, HOOK2, LINC02905, MAIP1, RND3, ZDHHC2, CDK4, WDR48, NFIX, FDX2, PUS1, GTF2E2, LEPROTL1, DHX15, CEP68, ZNF274, ZNF501, ZNF410, LOC374443, QKI, RPL3,
ZMYND19, LNPK, PRDM16, BACH2, NAGK, FGG, CRBN, GNAI1, TRMT61A, DCAF4, SH2B3, DPH5, CTH, ZFYVE26, CCN1, IL32, CFI, MIMS1, CFL2, TMEM126B, FOXO1, SLC1A4, PMM2, PYGL, MAP1LC3B,
PCK2, PTPRH, SIRPA, ARL8B, ZNF177, OR7E14P, C17orf58, UBAP2, FLII, HMGXB4, ICAM1, PIGM, ARL6IP6, SAP30BP, ABCB1, SHOC2, CCNH, MDH2, CLTRN, SCRN1, MITD1, RNF115, SLC17A5, ADPRS, AGTRAP,
PPRC1, ERVMER34-1, EMG1, TAF9, RAP1GDS1, CDC42EP1, RAD1, ATXN3, HERPUD1, GAB1, SLC9B2, OSBPL6, DNAJC8, PRMT5, FAM76A, RIC8A, GOLM1, RPP30, CCDC86, UBAP2L, SOAT2, SHISA5, RNF113A, GTF2E1, RABL3,
TYW5, PNPLA8, NOAZFP, IAH1, MRPS18A, KLF11, PPP3CC, PBK, PRELID1, KARS1, LYSET, WARS2, LEO1, TSN, THNSL1, GINS3, PLD6, WDSUB1, EIF3D, YARS1, PPIF, SINHCAF, NAT9, ATF3, SPON2

Decreased expression (300):
INTS8, SPAG5, PLLP, SACK1D, ANKS6, ID1, BSCL2, TDP2, TMBIM1, IHH, DPP3, ADPGK, TAX1BP3, ARF4, HHEX, CD7, CLCC1, RABL6, SURF4, DGAT1, TACC3, RAB13, PTDSS1, PSMC1, EDC4,
QPRT, MAT2A, TMEM248, RPL4, RAN, UCP2, CCNG2, MMAB, LRRC8A, DDX23, BIRC5, MRPL3, NECTIN2, ZNF398, MFF, MOV10, AKR1B10, CLU, HEBP2, EGF, TGFBI, IVNS1ABP, AP1M2, HSPA14, ACLY,
TM2D2, PRKD1, ACTR1A, SLC27A2, KIF2C, GFUS, LOC730101, TIMP2, CSTF3, SKIC8, PTGR1, AHSA2P, AMPD2, SDF2L1, SLC38A6, ADD1, PHTF1, COL2A1, H2BC12, DCAF6, CTSE, OPN3, MAPKAPK3, MGAT2, DGAT2,
ESPL1, SPPL2A, VPS33B, EIF4A1, SRXN1, LUC7L, TNFRSF21, TTC1, CEP55, CCDC80, DNAJB1, GRB14, PTTG1IP, LSG1, SLC12A2, CPB2, SHC1, ATP1B1, PLAU, NHP2, CDC6, MOB1A, ARL5A, NARF, SEC22B,
UXS1, DYNC2I2, BCKDHB, FECH, FBXO38, SHROOM3, NFKBIA, DKK1, BAMBI, PPP1CC, VCP, SNRPA, KIF9, IMPACT, PTGER4, RASD1, ATG4B, SYNGR2, SLC1A1, NDRG1, IDE, KLHDC3, ARHGEF12, TPCN2, PSENEN,
CHST12, ALAD, CHKB, SULT1A1, GPX3, NQO1, HMGCR, CTTN, FDPS, COP1, DNM1L, MAD2L1, ABCF3, RHNO1, ATP6V1D, CYB561D2, TUBB6, ITSN1, KIF20A, TMEM41A, CACYBP, H3C4, WFS1, MED7, PHB2,
LIMCH1, MVD, MAPK9, GAPDH, FEN1, JMJD8, MAPKAP1, CPSF4, RRM2, APH1B, CA2, TMEM50A, EIF5, CNPY2, ZDHHC24, TRIP12, CETN2, CYREN, SNRPA1, STUB1, SMAD6, BEX3, PCYT2, ORC3, KIF14,
SLBP, BAG3, PPHLN1, NSDHL, LINC01550, PRDX1, ARF3, DNAJB11, ID3, OAT, TMEM109, ALDH18A1, ID4, PPP3CB, CEP192, ADAMTS1, KRTAP5-8, ADI1, TROAP, RNPS1, GDE1, TMEM97, DNAAF5, ROM1, UBE2J1,
EPHX1, PAGR1, GSTM3, GLCCI1, KDELR3, ZWINT, PDIA5, POLR1C, DHCR7, PSMA4, RELCH, TDP1, AQP4, PGAM1, DBNL, H2BC12L, SLC7A8, LGMN, NCOA4, SSH3, ANAPC2, RAB3IP, RNF26, G3BP1, TMEM129,
BRAT1, SYNJ2, SLC35A2, HMGN1, EMC3, ZNG1A, CALM3, MT-CO2, EBP, ABCC2, FYTTD1, GSTM4, TMEM86B, FBXO9, TSR2, ABCC5, ABHD14A, SNX5, PCGF3, HSPA8, PGM3, CDKN2C, CDC45, RGL1, EIF2AK1,
TBX2, DNAJB4, SLC5A6, ERBB3, SFXN3, CCSAP, PBXIP1, VSNL1, CAPRIN2, PNKP, SMARCAL1, DVL3, STX2, PRKRA, SLC35E2A, CEP78, CAMKK2, CABIN1, P4HB, HMG20B, PSMB7, TDRD7, RRP36, CEMIP2, TM7SF2,
VAMP3, GTF3C2, EEIG1, APOA1, KPNA2, LCMT1, LRPAP1, TCF25, CFL1, EHD1, RANBP9, TM9SF1, PLPP5, TOP2B, COL27A1, GYS1, ATPAF1, HADH, LIPC, DHRS1, PLCXD1, CHTF18, B3GNT5, JPT1, SNAPIN
